# CRCGN017_MCF10A.WT.HP_24H:H05

Organism: Homo sapiens
Source: Harmonizome dataset Carcinogenome Chemical Perturbation Carcinogenicity Signatures
Set type: small molecule perturbation
Association: gene-small molecule perturbation associations by differential expression of gene following small molecule perturbation
Measurement: gene expression by L1000 assay

hexylresorcinol 33.82 um perturbation at 24 h in MCF10A.WT.HP (Carcinogenome)

Increased expression (19):
TLR4, IFNAR1, ICAM3, CXCR4, UBR7, DYRK3, KLHL21, NUCB2, SNAP25, CXCL2, CERK, ACAA1, WIF1, STX1A, HMGA2, CHI3L2, RELB, PABPC4, MID1IP1

Decreased expression (15):
- S100A8 (S100 calcium binding protein A8)
- CCNB2 (cyclin B2)
- NPDC1 (neural proliferation, differentiation and control 1)
- DERA (deoxyribose-phosphate aldolase)
- HMG20B (high mobility group 20B)
- SLC35F2 (solute carrier family 35 member F2)
- PCNA (proliferating cell nuclear antigen)
- TRAPPC3 (trafficking protein particle complex subunit 3)
- VDAC1 (voltage dependent anion channel 1)
- MRPS15 (mitochondrial ribosomal protein S15)
- PRR15L (proline rich 15 like)
- REEP5 (receptor accessory protein 5)
- BAD (BCL2 associated agonist of cell death)
- CHIC2 (cysteine rich hydrophobic domain 2)
- ATF5 (activating transcription factor 5)
